# Dexmedetomidine_NCI-H1573

Organism: Homo sapiens
Source: Harmonizome dataset Tahoe Therapeutics Tahoe 100M Perturbation Atlas
Set type: drug perturbation
Association: gene-drug perturbation associations by differential expression of gene following drug perturbation
Measurement: gene expression by RNA-seq

Dexmedetomidine perturbation in NCI-H1573 cell line (Tahoe Therapeutics)

Increased expression (100):
MT2A CYP24A1 GPRC5A TXNRD1 NDRG1 RPS3 OSMR LRP1B NAMPT TMSB10 ERO1A FTL LAMA4 H1-0 SMAD3 PHLDA1 FAM13A DDX17 RPS12 PRRC2C MT1X ZMYND8 LANCL2 MKI67 PTPN12
RPL37A RPLP1 ELF3 AKR1C1 RICTOR DOCK5 SEMA4B EFNA5 PHLDB2 TPT1 RNF213 SRRM2 RBM25 CSNK1E PGK1 LAMB3 CIB1 FTH1 GAPDH RAB27B ACSL3 ARGLU1 RBM39 RNF149 GCLC
RUNX1 SLC38A1 FOSL1 FHIP1A TBC1D22A CES1 RPS29 WASF2 RPS24 EIF1 PITPNC1 WSB1 NGLY1 RPL36 TNRC6A NCOA3 MKNK2 TMEM165 CCNL1 RPS23 PNISR USP34 PPFIA1 PM20D1 WDR45B
RPL26 LGALS12 STC1 PDE4D BCL9L BHLHE40 VOPP1 RPLP2 SLC25A37 ADAR TSC22D2 BCAR3 ANKRD12 ZMYM2 SREBF2 RPS25 SHANK2 RALGAPA2 ID1 AGO2 LUC7L3 ITFG1 YBX3 GNPDA1 CAB39

Decreased expression (100):
EGFR, HSP90B1, HSPA5, ASPH, HSP90AA1, INTS6, CANX, ARIH1, LDHA, GOLGB1, KCNMA1, KRT18, ACTG1, CAV1, HERC4, PDIA3, HDLBP, ENO1, HOMER1, AGR2, DNAJC3, KRT7, MYOF, CXCL8, ZSWIM6,
CTNNA1, MORF4L2, CAPZA2, CEACAM5, SEL1L, PDLIM5, RAB1A, APLP2, BZW1, LMO7, ATP1B1, HYOU1, IGFBP5, SCEL, MAGT1, PDIA6, SPIRE1, GFPT1, ARCN1, USP53, BIRC3, HSP90AB1, CALM1, DSPP, MYO1E,
HSPA8, GBE1, CAV2, S100A10, SLC9D1, TTC3, TPM4, SEC31A, HSPD1, TRAM1, SEC24D, PDIA5, ERRFI1, PMM2, SLC9A1, UGGT2, ATF6, SPDYA, LARP1B, HM13, PATJ, HNRNPA2B1, PPIB, CD55, ERLEC1,
HIVEP2, USO1, TES, EXT1, HSPA9, ARF1, MAP3K13, GNB1, ATP2A2, DSG2, SLC38A2, COPB2, MYO5B, TMED2, HNRNPC, LMAN1, GLS2, ERI2, CLTC, FBXO11, UGDH, SCFD1, HSPA13, COPA, PGM3
